# IL15

Organism: Homo sapiens
Source: Harmonizome dataset LINCS L1000 CMAP CRISPR Knockout Consensus Signatures
Set type: gene perturbation
Association: gene-gene associations by differential expression of gene A following perturbation of gene B
Measurement: gene expression by L1000 assay

interleukin 15. The protein encoded by this gene is a cytokine that regulates T and natural killer cell activation and proliferation. This cytokine and interleukine 2 share many biological activities. They are found to bind common hematopoietin receptor subunits, and may compete for the same receptor, and thus negatively regulate each other's activity. The number of CD8+ memory cells is shown to be controlled by a balance between this cytokine and IL2. This cytokine induces the activation of JAK kinases, as well as the phosphorylation and activation of transcription activators STAT3, STAT5, and STAT6. Studies of the mouse counterpart suggested that this cytokine may increase the expression of apoptosis inhibitor BCL2L1/BCL-x(L), possibly through the transcription activation activity of STAT6, and thus prevent apoptosis. Alternatively spliced transcript variants of this gene have been reported. [provided by RefSeq, Feb 2011] (NCBI Entrez Gene Database, 3600)

Increased expression (250):
CXCL13, S100A8, WDR7, MMP9, LTF, IL7R, CA2, MICAL2, JCHAIN, ACTN1, CXCL9, PAK1, CYBB, IL2RB, TARP, GZMK, CCL5, S100A9, LBH, MNDA, DNAJA3, RPS4Y1, PLAUR, POU2AF1, CXCL8,
ITGAM, BCL2A1, TGM2, LST1, CSF2RB, S100A12, PRKCB, ZNF91, SRGN, SLAMF7, MMP12, PPBP, CDC20, SEMA3C, RAD23B, EIF1AY, SERPINB9, PLBD1, GZMA, CTSH, BASP1, TMEM158, HLA-DQA1, PSAP, LXN,
FBN2, CDK14, SLC26A3, RAB38, LYST, EIF5A, ARPP19, ALOX5AP, CDH3, ATP6V1D, CD2, FYB1, IPCEF1, ANO10, LTB, SLC4A1, ITK, IER2, BCHE, IGSF6, PRTN3, CCR7, RGS4, NKG7, SH3BGRL,
NVL, INTS6, NCAM1, FGR, CD8A, MPHOSPH8, SULF1, AMIGO2, VEGFA, RCAN1, KRT7, MYO5A, ENO2, HCLS1, KDM5D, MLPH, DNAJC7, GALNT7, LCK, CD81, DEFA4, PTPRO, CD3D, SELENOW, ALAS2,
MS4A3, CEACAM6, CD53, NCF2, RARRES1, CCR2, CD200, APOBEC3A, MSL2, PGGHG, ITGB2, C1orf54, LCN2, OLFM4, AMMECR1, ITGA3, CST7, PLAU, IL32, RAPSN, NEO1, ALG8, HBD, FKBP11, PACSIN2,
PDZK1IP1, COL4A5, PYCARD, FCN1, DHTKD1, XCL1, FXYD3, SSR3, AZU1, PPP3CB, ARPC1B, ARG1, GSAP, NLRP2, RGS10, PRG2, MEX3D, KLRB1, AKAP8, CX3CR1, CXCL10, CEACAM8, JMJD6, NIBAN1, THEMIS2,
AZGP1, GZMB, PYGB, PRAME, PRPF19, STAT4, INSL3, CLNS1A, CD55, MUC5B, NAMPT, PHLDA2, TNNC2, AQP9, RAB31, MYDGF, HK3, NFE2L3, GPX1, SELL, HNMT, UROD, ARAP2, CHST2, TRIB2,
TNFAIP3, CYP4F3, RORA, BSG, LY75, TLK2, LGALS2, BCAS3, RNASE2, PDLIM7, SIDT1, NETO2, CD247, AHSP, RUNX3, ELOVL5, P2RY13, APOBEC3B, ZC3H12A, NME3, PIK3CD, MS4A1, LIF, PIK3CB, HSPH1,
CNTNAP2, MSRB2, AIM2, OPTN, LMNB1, SOCS1, SLC5A6, DNM1L, STUB1, NELL2, GFPT2, ALCAM, ERGIC2, IL18RAP, TNFAIP8, BCL11B, TSPOAP1, FBXO28, CD48, SVIL, PSTPIP1, PDAP1, PTPN22, CEACAM1, IRF8,
CASP1, AIF1, PRKCA, GIMAP4, HIRA, CCR5, CKM, WT1, JUNB, CNPY3, ABCC3, WARS1, AOAH, GPRC5A, ANXA3, MARCKS, TPP1, GALNT10, IDO1, THBS1, RXRA, MYO1F, TNFRSF17, ADAT1, BAX

Decreased expression (249):
SSBP2, OXA1L, GAPDH, MAP7, GNAI1, TM4SF1, FGFR3, CLU, HOXC6, FABP5, ADIRF, CLEC2B, AQP3, TCTA, ARHGAP29, RHOBTB3, ADH1B, TPPP3, DKK1, NFATC3, DMTF1, KANK1, ANGPT1, CDKN2C, PDGFRA,
MEIS1, S100A10, CXCL14, IL1R1, TMT1A, PCOLCE2, FBLN5, LAMB1, CPB1, SPRY1, POLR2D, PELI1, CRABP2, PRKD3, AGTR1, AQP1, FRZB, ALDH1A1, MGLL, ELN, GNAS, SDC2, CYP4B1, COL14A1, CLEC3B,
SCGB2A1, ITM2A, AKR1C1, CEBPA, CPE, TSPO, RAPGEF5, KCNJ16, TFPI, SEPTIN10, FHL1, PLLP, CD34, COL9A3, APOD, MECOM, PTPRN2, JAM2, MMP3, PPP1R3C, PDZK1, CSRP2, RRAGA, AHR, KAZN,
PERP, KRT5, CYP1A1, ABCD3, SERPINA6, CLDN10, ARHGEF40, COLEC12, PCBP1, PAX6, DLX2, SELENOP, DOK5, GLDC, AKR1C2, ECM1, GPC3, AKR1C3, MELK, LAMA2, MID1, TMEM243, OLFM1, SGCE, ITIH5,
FABP4, FOXC1, IFI44, NR2F1, CCN2, FKBP5, LHFPL6, ECM2, IL17RB, PTN, TPSAB1, RRAGD, TXN, RASIP1, GNG5, OSR2, IRAK1, PPARG, SERPINA5, DYNLL1, DCN, FOLR1, ALDOB, FBLN2, GSTM3,
UGT2B28, MB, ANXA5, STC2, ANPEP, RELN, RNASE1, IGF2BP3, SMC1A, PROM1, SRPX, KRT15, LAMC1, ID4, CD99, DMD, PCOLCE, SCGB1D2, SEMA6A, AGT, ARG2, ERG, CFH, ADD3, CXADR,
IK, ZDHHC11, ALB, SPINK2, CYP26B1, FNBP1L, TCIM, PSCA, MAN1A1, PMP22, ALDH7A1, CCNG2, FAT4, CFD, EFEMP1, APOA2, COBLL1, PTPN13, ID2, MACROH2A1, ACVR1B, FZD6, BGN, C14orf132, MFAP4,
PCSK1, CYP1B1, ELOVL2, GAS1, STC1, IL13RA2, SYBU, CRIP2, COX5A, HOXD1, HOXC10, FBXO2, CDCA4, GAD1, TENM3, MCUR1, ACKR3, F2RL1, FCGBP, PBK, IGLL1, PUDP, CP, IFI27, GRIA2,
EPRS1, DYNLRB1, ASPA, AFP, AEBP1, TTR, HMGCS2, FAM107A, NTRK2, MERTK, TULP3, NDUFAF3, LGR4, PAPSS1, RET, BCAT2, F3, TUBB2A, MFAP5, COMP, HHEX, NPAS2, PAMR1, GRHPR, SAP30,
LEPR, ADIPOQ, NTS, MMRN1, PDGFD, RBPMS, EMCN, TRIM29, LAMA5, MSN, SPON1, HOXC4, AGPAT5, OLFML3, AMDHD2, DUSP11, MRPS30, CARMIL1, ADGRG6, FOXF2, FST, PALMD, APOB, ERVMER34-1

Link: https://ncbi.nlm.nih.gov/gene/3600
